# CPC010 MCF7 6H-BRD-K78385490-10.0

Organism: Homo sapiens
Source: Enrichr library LINCS L1000 Chem Pert
Set type: genes differentially expressed after treatment with a drug or compound
Resource: https://clue.io/

Up-regulated or higher (61):
ABCA4, ACVR1, ADH5, AFF1, AKAP9, ANK2, ARHGAP33, ARHGAP35, ATP2B1, ATP6V0E1, BIRC2, CCND1, CD40, CDK10, CEP57, CLCNKB, CLTB, COCH, COL11A1, CYSLTR2, DICER1, DR1, ECEL1, EN1, FBXL12,
GABRB3, GHR, GRM5, GRN, GTF2H3, GUF1, HEMK1, HNRNPA3, IL27RA, JPT2, JUN, KNL1, MAP2K2, MEIS3P1, MTMR7, NABP1, NAV2, NBR1, NCR3, NKAPD1, NR2E3, OSGIN1, PGAM1, PPFIBP2, PPIA,
PPP1R17, PTK2B, PVR, RC3H2, SIRT3, TANK, TBC1D1, TCP10L3, TLCD3A, TRIM13, ZC3H7B

Down-regulated or lower (30):
- ADAMTS7 (ADAM metallopeptidase with thrombospondin type 1 motif 7)
- ATP2B2 (ATPase plasma membrane Ca2+ transporting 2)
- CNTLN (centlein)
- HAUS7 (HAUS augmin like complex subunit 7)
- ARHGAP25 (Rho GTPase activating protein 25)
- CTSD (cathepsin D)
- CLCN7 (Cl-/H+ antiporter 7)
- ANXA7 (annexin A7)
- ADCY1 (adenylate cyclase 1)
- DAXX (death domain associated protein)
- LSR (lipolysis stimulated lipoprotein receptor)
- ANKRD36BP2 (ankyrin repeat domain 36B pseudogene 2)
- DSG2 (desmoglein 2)
- CNIH1 (cornichon family member 1)
- EVI5 (ecotropic viral integration site 5)
- TUBB6 (tubulin beta 6 class V)
- BAD (BCL2 associated agonist of cell death)
- NFIL3 (nuclear factor, interleukin 3 regulated)
- ZC2HC1C (zinc finger C2HC-type containing 1C)
- DYNLT3 (dynein light chain Tctex-type 3)
- OXCT1 (3-oxoacid CoA-transferase 1)
- ATP2A3 (ATPase sarcoplasmic/endoplasmic reticulum Ca2+ transporting 3)
- ADRB2 (adrenoceptor beta 2)
- ATP6V0C (ATPase H+ transporting V0 subunit c)
- TAX1BP1 (Tax1 binding protein 1)
- ASGR1 (asialoglycoprotein receptor 1)
- NALF2 (NALCN channel auxiliary factor 2)
- CASP1 (caspase 1)
- FPGT (fucose-1-phosphate guanylyltransferase)
- ABHD4 (abhydrolase domain containing 4, N-acyl phospholipase B)
